ramipril-3572
Homo sapiens, Harmonizome dataset CMAP Signatures of Differentially Expressed Genes for Small Molecules

Set type: small molecule perturbation
Association: gene-small molecule associations by differential expression of gene following small molecule perturbation
Measurement: gene expression by microarray

Increased expression (100):
- IRF4 (interferon regulatory factor 4)
- SLC35E2A (solute carrier family 35 member E2A (pseudogene))
- KLHL29 (kelch like family member 29)
- GAS1 (growth arrest specific 1)
- PKNOX2 (PBX/knotted 1 homeobox 2)
- OPRM1 (opioid receptor mu 1)
- DOCK6 (dedicator of cytokinesis 6)
- RNF19B (ring finger protein 19B)
- TMEFF1 (transmembrane protein with EGF like and two follistatin like domains 1)
- OPLAH (5-oxoprolinase, ATP-hydrolysing)
- PIK3R5 (phosphoinositide-3-kinase regulatory subunit 5)
- DUSP6 (dual specificity phosphatase 6)
- CDC42BPA (CDC42 binding protein kinase alpha)
- POFUT1 (protein O-fucosyltransferase 1)
- HRH2 (histamine receptor H2)
- FBXO21 (F-box protein 21)
- ADAMTS12 (ADAM metallopeptidase with thrombospondin type 1 motif 12)
- ING1 (inhibitor of growth family member 1)
- WRAP53 (WD repeat containing antisense to TP53)
- SIDT2 (SID1 transmembrane family member 2)
- NDUFA2 (NADH:ubiquinone oxidoreductase subunit A2)
- MAOB (monoamine oxidase B)
- SLC16A3 (solute carrier family 16 member 3)
- HSD17B2 (hydroxysteroid 17-beta dehydrogenase 2)
- QTMAN (queuosine-tRNA mannosyltransferase)
- ARHGAP35 (Rho GTPase activating protein 35)
- TRA2A (transformer 2 alpha homolog)
- PCDHB1 (protocadherin beta 1)
- HEXIM1 (HEXIM P-TEFb complex subunit 1)
- WDTC1 (WD and tetratricopeptide repeats 1)
- PENK (proenkephalin)
- LHB (luteinizing hormone subunit beta)
- KLF8 (KLF transcription factor 8)
- BLVRA (biliverdin reductase A)
- HLCS (holocarboxylase synthetase)
- ETV5 (ETS variant transcription factor 5)
- CDKN1C (cyclin dependent kinase inhibitor 1C)
- HIPK2 (homeodomain interacting protein kinase 2)
- PTGS1 (prostaglandin-endoperoxide synthase 1)
- ALOX5AP (arachidonate 5-lipoxygenase activating protein)
- LAMC2 (laminin subunit gamma 2)
- EFNA3 (ephrin A3)
- RPH3A (rabphilin 3A)
- APLP1 (amyloid beta precursor like protein 1)
- CEBPD (CCAAT enhancer binding protein delta)
- GPR137 (G protein-coupled receptor 137)
- PLCD1 (phospholipase C delta 1)
- LYVE1 (lymphatic vessel endothelial hyaluronan receptor 1)
- HNF1B (HNF1 homeobox B)
- ITPR2 (inositol 1,4,5-trisphosphate receptor type 2)
- CAV2 (caveolin 2)
- GNAQ (G protein subunit alpha q)
- FKBP10 (FKBP prolyl isomerase 10)
- FGF18 (fibroblast growth factor 18)
- ADAM11 (ADAM metallopeptidase domain 11)
- NMNAT2 (nicotinamide nucleotide adenylyltransferase 2)
- TSBP1 (testis expressed basic protein 1)
- CRYM (crystallin mu)
- GSPT1 (G1 to S phase transition 1)
- USP46 (ubiquitin specific peptidase 46)
- CHAT (choline O-acetyltransferase)
- KDM4B (lysine demethylase 4B)
- CRTC1 (CREB regulated transcription coactivator 1)
- GJA4 (gap junction protein alpha 4)
- MYOF (myoferlin)
- GPR68 (G protein-coupled receptor 68)
- GAD1 (glutamate decarboxylase 1)
- ST3GAL2 (ST3 beta-galactoside alpha-2,3-sialyltransferase 2)
- RND1 (Rho family GTPase 1)
- DLGAP2 (DLG associated protein 2)
- JPH3 (junctophilin 3)
- SEC23IP (SEC23 interacting protein)
- LPL (lipoprotein lipase)
- ZNF236 (zinc finger protein 236)
- CALD1 (caldesmon 1)
- GPR153 (G protein-coupled receptor 153)
- ACAA2 (acetyl-CoA acyltransferase 2)
- ZNF79 (zinc finger protein 79)
- ZSCAN32 (zinc finger and SCAN domain containing 32)
- TMEM158 (transmembrane protein 158)
- PIP5K1A (phosphatidylinositol-4-phosphate 5-kinase type 1 alpha)
- UGT2B15 (UDP glucuronosyltransferase family 2 member B15)
- SENP7 (SUMO specific peptidase 7)
- CHI3L1 (chitinase 3 like 1)
- MTHFR (methylenetetrahydrofolate reductase)
- RHBDD3 (rhomboid domain containing 3)
- OPCML (opioid binding protein/cell adhesion molecule like)
- VGF (VGF nerve growth factor inducible)
- NOP14-AS1 (NOP14 antisense RNA 1)
- LAIR2 (leukocyte associated immunoglobulin like receptor 2)
- TMEM8B (transmembrane protein 8B)
- ELK3 (ETS transcription factor ELK3)
- TENM1 (teneurin transmembrane protein 1)
- SPINK1 (serine peptidase inhibitor Kazal type 1)
- IGFBP3 (insulin like growth factor binding protein 3)
- TRIM36 (tripartite motif containing 36)
- LMTK2 (lemur tail kinase 2)
- AP1S1 (adaptor related protein complex 1 subunit sigma 1)
- PORCN (porcupine O-acyltransferase)
- SIGLEC8 (sialic acid binding Ig like lectin 8)

Decreased expression (98):
- ABI3BP (ABI family member 3 binding protein)
- ADGRE5 (adhesion G protein-coupled receptor E5)
- ALPK1 (alpha kinase 1)
- ARHGEF17 (Rho guanine nucleotide exchange factor 17)
- ATP10D (ATPase phospholipid transporting 10D (putative))
- BCL9 (BCL9 transcription coactivator)
- CACNA1H (calcium voltage-gated channel subunit alpha1 H)
- CAPN15 (calpain 15)
- CCNK (cyclin K)
- CCP110 (centriolar coiled-coil protein 110)
- CDK3 (cyclin dependent kinase 3)
- CFAP45 (cilia and flagella associated protein 45)
- CGA (glycoprotein hormones, alpha polypeptide)
- CHAC1 (ChaC glutathione specific gamma-glutamylcyclotransferase 1)
- CHML (CHM like Rab escort protein)
- CNGB3 (cyclic nucleotide gated channel subunit beta 3)
- CRLF1 (cytokine receptor like factor 1)
- CTDP1 (CTD phosphatase 1)
- DAPP1 (dual adaptor of phosphotyrosine and 3-phosphoinositides 1)
- DDX54 (DEAD-box helicase 54)
- DEAF1 (DEAF1 transcription factor)
- DNAJC28 (DnaJ heat shock protein family (Hsp40) member C28)
- DNMT3A (DNA methyltransferase 3 alpha)
- DSCAM (DS cell adhesion molecule)
- ERN2 (endoplasmic reticulum to nucleus signaling 2)
- FAAP24 (FA core complex associated protein 24)
- FKBP5 (FKBP prolyl isomerase 5)
- FLCN (folliculin)
- FUZ (fuzzy planar cell polarity protein)
- GALT (galactose-1-phosphate uridylyltransferase)
- GINS4 (GINS complex subunit 4)
- GPR157 (G protein-coupled receptor 157)
- GTF2H3 (general transcription factor IIH subunit 3)
- GUSBP3 (GUSB pseudogene 3)
- H4C4 (H4 clustered histone 4)
- HOXC10 (homeobox C10)
- HOXC8 (homeobox C8)
- INCENP (inner centromere protein)
- INPP1 (inositol polyphosphate-1-phosphatase)
- KBTBD11 (kelch repeat and BTB domain containing 11)
- KCNK15 (potassium two pore domain channel subfamily K member 15)
- KDM5C (lysine demethylase 5C)
- KLHL36 (kelch like family member 36)
- KREMEN2 (kringle containing transmembrane protein 2)
- LAMA5 (laminin subunit alpha 5)
- LINC00597 (long independently transcribed non-coding RNA 597)
- LOC257152
- LRP2 (LDL receptor related protein 2)
- LRRC8E (leucine rich repeat containing 8 VRAC subunit E)
- MAPKBP1 (mitogen-activated protein kinase binding protein 1)
- MAST3 (microtubule associated serine/threonine kinase 3)
- MATK (megakaryocyte-associated tyrosine kinase)
- MITF (melanocyte inducing transcription factor)
- MRPL41 (mitochondrial ribosomal protein L41)
- MTSS2 (MTSS I-BAR domain containing 2)
- MYO1E (myosin IE)
- NOCT (nocturnin)
- NOL12 (nucleolar protein 12)
- NPTX1 (neuronal pentraxin 1)
- PAFAH1B2 (platelet activating factor acetylhydrolase 1b catalytic subunit 2)
- PAQR6 (progestin and adipoQ receptor family member 6)
- PCDHA9 (protocadherin alpha 9)
- PCDHB3 (protocadherin beta 3)
- PCDHGA10 (protocadherin gamma subfamily A, 10)
- PLA2G3 (phospholipase A2 group III)
- PLEKHA6 (pleckstrin homology domain containing A6)
- PLEKHM2 (pleckstrin homology and RUN domain containing M2)
- RAB3IL1 (RAB3A interacting protein like 1)
- RPL10L (ribosomal protein L10 like)
- SCMH1 (Scm polycomb group protein homolog 1)
- SETD1A (SET domain containing 1A, histone lysine methyltransferase)
- SLC12A8 (solute carrier family 12 member 8)
- SLC4A8 (solute carrier family 4 member 8)
- SMG1 (SMG1 nonsense mediated mRNA decay associated PI3K related kinase)
- SPINK4 (serine peptidase inhibitor Kazal type 4)
- SPINK5 (serine peptidase inhibitor Kazal type 5)
- SSBP3 (single stranded DNA binding protein 3)
- SSR3 (signal sequence receptor subunit 3)
- STAG3L1 (STAG3 cohesin complex component like 1 (pseudogene))
- SUZ12P1 (SUZ12 pseudogene 1)
- TDRD1 (tudor domain containing 1)
- TIMM50 (translocase of inner mitochondrial membrane 50)
- TMA16 (translation machinery associated 16 homolog)
- TMC7 (transmembrane channel like 7)
- TMEM121 (transmembrane protein 121)
- TNFSF9 (TNF superfamily member 9)
- TRMT2B (tRNA methyltransferase 2B)
- TUBA3C (tubulin alpha 3c)
- TUBA3D (tubulin alpha 3d)
- USB1 (U6 snRNA biogenesis phosphodiesterase 1)
- USP19 (ubiquitin specific peptidase 19)
- XPNPEP3 (X-prolyl aminopeptidase 3)
- XRCC2 (X-ray repair cross complementing 2)
- ZNF137P (zinc finger protein 137, pseudogene)
- ZNF428 (zinc finger protein 428)
- ZNF652 (zinc finger protein 652)
- ZNF701 (zinc finger protein 701)
- ZNF91 (zinc finger protein 91)
